Gene list: MAP3K1
Species: Homo sapiens
Database: Harmonizome dataset CM4AI KOLF21J CRISPRi Gene Perturbation Atlas
Description: mitogen-activated protein kinase kinase kinase 1, E3 ubiquitin protein ligase. The protein encoded by this gene is a serine/threonine kinase and is part of some signal transduction cascades, including the ERK and JNK kinase pathways as well as the NF-kappa-B pathway. The encoded protein is activated by autophosphorylation and requires magnesium as a cofactor in phosphorylating other proteins. This protein has E3 ligase activity conferred by a plant homeodomain (PHD) in its N-terminus and phospho-kinase activity conferred by a kinase domain in its C-terminus. [provided by RefSeq, Mar 2012] (NCBI Entrez Gene Database, 4214)
Set type: gene perturbation
Association: gene-gene perturbation associations by differential expression of gene A following perturbation of gene B
Measurement: gene expression by RNA-seq

Increased expression (200):
PRDM1, DPEP2, PNMA5, TM4SF20, TBX15, SIRPB1, CSTL1, LILRB3, LRG1, HES5, TEX13B, CFHR1, IL11RA, LRRD1, ASB15, ROBO4, ACTG2, CELF6, BTK, RSPO1, CIITA, MMP20, ATOH1, ATOH7, PTGS1,
MYL4, MAS1, RTP2, ABCA4, B3GNT8, TREML1, UFC1, TRIM72, CXCL2, ADAMTSL5, GSG1, TDRD9, OR1L8, TNS4, SRSF7, SYCP2, GRXCR1, ROPN1B, PROP1, TAS2R60, VN1R1, ACER1, FRG2C, OR52E5, ZNF705A,
KY, OTOF, LINC02268, CLEC20A, CPHXL, MEIOSIN, SPATA46, CPHXL2, H1-6, ARX, SLC22A8, LTF, NR1I3, C4orf17, CIMIP1, C5orf52, PCDHB10, RAB41, IZUMO4, DNAI2, ULBP1, LRIT3, ALG10B, TACR2, S100G,
PRR4, TLR6, OVOL3, IL6, NPNT, SPEGNB, PHOX2A, FAM209B, WNT7A, LYL1, EMILIN3, KLK11, PRR35, OCM, ITGB2, CYP1A1, GLOD5, KCNK2, KRTAP5-11, RSAD2, ARHGAP20, GRIN1, EDN2, POF1B, EFCAB9,
TPPP2, DMRT1, PCDHAC2, FKBP1C, DRC7, GJC2, GOLGA8N, GOLGA8O, RIIAD1, SIDT1, KCNA3, OPTC, SIGLEC11, KCNA5, PGR, MYLK2, LY6G6D, KLHL10, SERPINB7, SERPINB2, GNA15, CABP5, STAB1, RASGRF1, TSSK1B,
ACKR1, CLCF1, NPR3, KIF12, MEIG1, CIB4, ZNF648, VTCN1, AOC1, PMP2, PF4V1, LRRC38, ANKRD2, PPY, DAND5, ITPKA, IL18R1, APOL1, GSDMD, TNFSF13B, CDHR4, NOS3, IDI2, VSTM2B, ERRFI1,
RAB30, RTCA, BTN2A1, CBFB, NAA40, TRIM59, PLEKHG5, ANKRD18A, AHCYL1, ACTR8, SLC25A42, TAGLN2, TEX11, PLK5, METTL26, CLEC4D, SHOX, MINAR2, TAL2, EPHX2, ANKRD18B, LCN12, SLC35A4, DACH1, TBC1D7-LOC100130357,
RASL10A, COX16, COL4A4, NINJ2, KMT2C, ACTL6B, IGF2BP1, C1orf87, CFAP46, SYT13, C1orf198, RRBP1, MT1H, SLC25A18, SRRT, EXTL3, SSR1, ZBED4, AGER, PCLO, SRSF5, UBXN8, LRP2, TBC1D8, NET1

Decreased expression (115):
LRRIQ4 DDX47 THEM6 ANKRD7 CAPN14 KLHL31 NUTM2G DUSP7 FAM178B OR2A12 S1PR1 ARHGDIB SAE1 NCCRP1 CRYGB GNAT2 KDM6B AIFM3 DHRS2 CORT RASSF10 VEZT SERPINA10 RBM44 VCX3A
SPMIP8 DRD2 USP2 SH2D4B RELN AMH LCN15 CCDC9B PLAAT4 CSDC2 CITED1 MPIG6B TNFRSF25 HAL KCNS1 PIH1D2 BLNK POU2F3 F11 MAP3K19 FIMP1 CWF19L2 NEK7 PLD6 NXPH2
RBFOX1 GABARAPL2 CENPS SLC3A2 LARP4 RNF4 RASSF3 SLC25A17 KCTD19 SLC34A2 SCGB2B2 SLC22A17 CHST1 ZNF710 CBLB GDPD5 BCAS1 DNM3 MTAP SLC30A5 PLBD2 TMEM50A GCLC SLC39A11 PDCD11
LIN7B PLPP1 RAB22A SIN3B ADCK1 ALS2 KCNK10 KIF21A UQCC4 RRS1 IGFBP5 CCT7 TOR4A HDAC8 BEND5 DYNLT1 SHC2 CHP2 TRIM11 HACD4 POLM ALKBH8 SLC25A16 PAPPA GLIPR2
CHD4 SLC7A10 ARHGAP25 CHLSN RAB7A HSPA13 UNC5CL PRAM1 APOM CMTM1 MAFG ZNF814 DCAF10 MYBPC2 EIF4H
